# PRCP

Organism: Homo sapiens
Source: Harmonizome dataset CM4AI KOLF21J CRISPRi Gene Perturbation Atlas
Set type: gene perturbation
Association: gene-gene perturbation associations by differential expression of gene A following perturbation of gene B
Measurement: gene expression by RNA-seq

prolylcarboxypeptidase (angiotensinase C). The protein encoded by this gene is a lysosomal prolylcarboxypeptidase, which cleaves C-terminal amino acids linked to proline in peptides such as angiotension II, III and des-Arg9-bradykinin. The cleavage occurs at acidic pH, but the enzyme activity is retained with some substrates at neutral pH. This enzyme has been shown to be an activator of the cell matrix-associated prekallikrein. The importance of angiotension II, one of the substrates of this enzyme, in regulating blood pressure and electrolyte balance suggests that this gene may be related to essential hypertension. Alternatively spliced transcript variants encoding distinct isoforms have been observed. [provided by RefSeq, Jul 2008] (NCBI Entrez Gene Database, 5547)

Increased expression (225):
HTD2, IMPG2, POSTN, CSAG2, GPR26, MFAP5, DIRAS3, SSTR5, TMEM119, TARM1, MSC, FAM156B, PTH, OR2AG2, GTSF1, SH2D6, SAA2, AZGP1, ASB9, LCN15, PCDHGA12, CCDC83, EPHB3, MYL4, MYL2,
OR4D9, TMC2, RASSF6, ST6GALNAC1, TRPC7, NPIPA8, MGAT4D, SPRR2F, NEUROG3, F2, WDR64, CRX, CELA2A, TBX18, TPBGL, ADGRG1, TAS2R3, OVOL3, ZNF99, RGS9BP, IL12RB1, NKX2-4, DTHD1, MTNR1B, PRB2,
RHOXF2, MAG, CD48, OR8D4, SCN10A, ANXA13, MIA, RASAL3, DDN, NCF1, SERPINE1, NR0B1, RAX, PON1, CPNE2, KNG1, RXFP2, SLC26A9, FGD2, GLIPR1L2, S100P, SLC12A3, SLC12A1, CLEC12A, LRRD1,
ANXA10, CLEC18B, HKDC1, OR52E6, PSKH2, PPDPFL, RSPH10B, CRHR1, FOXE1, VWA7, BTNL8, EHF, A3GALT2, LRRC46, H1-8, ZSCAN4, CLIC5, EDN1, GP5, CERKL, ISL2, TEX13C, GSTA2, B4GALNT2, SYNGR4,
PSG9, MYLK2, NYX, COXFA4L2, PPP1R27, SIGLEC11, FADS1, KLK12, EGR3, FAM135B, MEIOSIN, CFAP299, TH, PTHLH, PRRT1B, LRCOL1, ACKR2, DCST1, FUT6, TMEM88, CEACAM21, NUTM2D, ERFE, SLC30A10, KASH5,
FUT5, C10orf90, C17orf78, CCNO, NLRP3, NEUROD2, PASD1, RPA4, APOF, MEIG1, HSPB9, LY6G5C, SCGB1A1, ITPRID1, KIF4B, MPIG6B, FCGR3B, CALHM5, TMEM215, BAX, CD79B, STRIT1, EMCN, ERBB3, FAM217A,
SCFD1, RXRA, RPS3, ARL4D, PMF1, NSUN5, PPIL1, TSLP, CARD6, ATP6V0A4, ARIH1, FAM169A, GPM6A, SND1, DLC1, FBXO28, SH3BGRL2, PSMC3IP, PRDM16, NANOS1, PJA1, C8orf88, MPPED2, MAGED1, FGF23,
PEAR1, MAP3K4-AS1, HNRNPR, NDUFA6, COBLL1, ARHGDIA, PRKACB, LDB2, PRR36, ANKRD18A, RARS2, STX7, RPIA, CHRAC1, FLAD1, SCUBE1, SNX3, CUL2, TTLL1, SETD1A, CISD2, PPIC, LAMA4, SLC6A3, DGKA,
SLC6A1, IQCC, KIRREL2, KMO, H4C11, HTR3E, SRGAP1, DBNL, HIPK3, IFI27, TPM3, H4C5, RFC5, GLCCI1, PPP4R2, TNFAIP2, MPHOSPH10, ELF1, CORO1C, LRFN2, CACNA1H, SENP6, ELMO2, DOP1B, XRN1

Decreased expression (131):
WFDC13, SACK1A, RP1L1, SLC6A18, DNAI2, NLRC4, ATP13A4, PCDHB12, LYG2, TNMD, HOGA1, BBS5, BMX, G0S2, LCN10, C1orf146, LANCL3, SENP1, ADRA1D, ARGFX, PRAP1, TNFAIP6, ARHGEF16, TNFSF13, SP100,
SLC6A12, DUSP13B, GDPD4, PRH2, GBX2, ATP10B, PCSK1, CSDC2, MUSTN1, CITED1, CLDN14, TNR, FAM131C, C9, EPHA10, H4C1, ITGA6, ARG1, AXDND1, EDAR, TNPO1, CD2AP, AMOTL2, APBB3, PRDM2,
GINS2, NF2, TRAPPC4, TMEM221, CPM, CAPN1, AKT2, KAT14, MERTK, PDK3, THAP9, TFEB, TNNI3K, CASR, DIS3L2, FAM133A, NOP58, SLF1, SPRED3, SPG7, OCIAD2, SCNN1A, PRRT3, ACSF2, TMED8,
SPOCK3, SLC38A5, CCDC124, TRIM14, RAB34, ABCE1, TGDS, PARP11, PRKAB2, SNX4, SVEP1, AHNAK2, CDH6, FBXO36, MAGEL2, CMKLR1, GPR34, PCMTD2, RND1, ACTG2, NUDT17, NR2C2AP, ADAM15, DPH5, ZNF112,
EFCAB14, RAB11FIP2, LARS2, TMEM87A, ZIK1, PPM1D, NFKBIA, SMIM18, SCAF4, KIFBP, EIF4EBP2, DOK4, BAALC, SLC5A5, PDCL2, C5AR1, SEMG1, TRIM73, SUDS3, FBXW12, CTXN1, EFNB2, ANKRD45, TMEM98, ATP1A1,
RASSF8, OXNAD1, PPP1R1C, XKRX, PEG10, TTC39B
